Gene set: Genes Changed In HD Vs Control iPSCs After 100 D Of Differentiation GSE109534
Species: Mus musculus
Database: Enrichr library HDSigDB Mouse 2021
Study: GSE109534
Set type: gene signatures collected for Huntington's disease research
Resource: https://www.hdinhd.org/

Genes (565):
Abca1, Abcg2, Abi3bp, Acat2, Acer2, Acer3, Acly, Adam32, Adamtsl1, Aen, Agfg1, Agt, Alcam, Aldh1l1, Aldh5a1, Aldoc, Alg10, Alyreffm7, Amigo2, Ampd3, Angpt1, Angptl2, Ank3, Ankub1, Ano5,
Apc, Apcdd1, Apol6, Aqp4, Arhgap18, Arhgap24, Arhgap31, Arhgap42, Arhgef4, Arhgef6, Art3, Asah1, Aspn, Atp8b1, Atp8b3, B2m, Bax, Bbox1, Bcat1, Borcs7, Brd8, Brpf1, Bst2, Btg2, Bud13,
Cadm2, Calcrl, Caln1, Casd1, Cav1, Cav2, Cavin2, Cbln2, Ccdc163, Ccdc198, Ccdc9, Ccdc90b, Ccl2, Ccn4, Ccnf, Cd109, Cd248, Cd70, Cdc20, Cdca2, Cdca5, Cdca8, Cdh10, Cdh13, Cdh20,
Cdh23, Cdh8, Cdk11b, Cdk2ap1rt, Cdk6, Cdkn1a, Cdt1, Cebpzos, Cep126, Cep152, Cep85, Chodl, Chrm3, Chst9, Cisd1, Clec3b, Clk3, Cnot12, Cntnap3, Cobll1, Col12a1, Col14a1, Col23a1, Col8a1, Col9a1,
Coxfa4l2, Cpeb2, Cpne1, Cpq, Cracdl, Crhbp, Crispld1, Cryz, Csrnp3, Ctnnbl1, Ctso, Cxxc1, Cyb561d1, Cyb561d2, Cyp1b1, Cyth2, Cytl1, Daxx, Dchs2, Dclk1, Ddc, Ddx11, Ddx39a, Denr, Dhcr24,
Dhps, Dio3, Dio3os, Dipk1a, Dmac2, Dnai3, Dph2, Dph6, Dram1, Dthd1, Dtl, Dtx3l, Dusp6, Dzip3, Ebf2, Ecm2, Eda2r, Edil3, Ednra, Ednrb, Eef2kmt, Efcc1, Efna5, Egr1, Elavl2,
Elk1, Elk3, Elmod1, Emb, En1, Enkur, Enpp2, Entpd3, Epdr1, Eppk1, Eps15, Esrrg, Ess2, Eva1c, Exosc5, Fa2h, Faim, Fam135a, Fam162b, Fam72a, Fas, Faxc, Fdft1, Fdps, Fdxr,
Fgf1, Fgf14, Fgl2, Fkbp4, Flrt3, Fosl1, Foxa2, Foxb1, Foxc1, Foxf2, Foxp2, Foxred1, Frmd4b, Frzb, Fsip2, Fst, Gadd45a, Galntl6, Gbx2, Gdf10, Gdf15, Gdnf, Gfra1, Glipr2, Gng11,
Gng12, Gpc6, Gpm6b, Gpr137c, Gpr155, Gpr37l1, Gps2, Greb1, Greb1l, Grhl3, Gria4, Grik1, Grin3a, Grm1, Gucd1, H2ac12, H2ac13, H2ac19, H2ac22, H2ac23, H2ac4, H2aj, H2bc18, H2bc6, H3c13,
Habp4, Has2, Hdgfl2, Hecw2, Herc6, Hes2, Hhip, Hinfp, Hjurp, Hmgcs1, Hmx1, Hnmt, Hnrnpl, Hotairm1, Hoxa10, Hoxa2, Hoxa3, Hoxa4, Hoxa5, Hoxb2, Hoxb4, Hoxb5, Hoxb6, Hoxc12, Hoxc6,
Hoxc9, Hoxd10, Hs3st5, Hs6st3, Hspa2, Hspb8, Iapp, Ifit1bl1, Ifit2, Igsf10, Ildr2, Impact, Impdh2, Inka2, Inpp1, Inpp5d, Iqgap3, Irak1, Irx3, Irx5, Itga1, Itgb8, Itpr2, Jam2, Kat2b,
Kcnab3, Kcng2, Kcnip1, Kcnip4, Kcnj16, Kcnj2, Kctd1, Kctd4, Kdr, Khdrbs3, Kif22, Kif23, Kif26b, Kif2c, Klc4, Klf2, Klhl1, Klhl13, Klhl41, Kmt5a, Lgals1, Lgi3, Lgr5, Lhx1, Lhx5,
Lif, Lmx1b, Lpar6, Lrp2, Lrrc49, Lrrk2, Lrrn3, Lum, Luzp2, Lyplal1, Lyrm2, Mab21l2, Maml2, Mast4, Mcc, Mcf2, Mchr1, Mcm2, Mcm5, Mcm7, Mdc1, Mdm2, Me1, Men1, Mims2,
Mos, Mvk, Myo19, Myom1, Nacc2, Ncam2, Ncapd3, Ndufaf8, Nebl, Nectin4, Nefl, Negr1, Nek2, Neurl2, Nipal2, Nkx6-1, Nkx6-2, Nol6, Nop9, Nova1, Npas3, Npy2r, Nr4a2, Nrg1, Nrp1,
Ntn1, Ntng1, Ntrk1, Ntrk2, Nxt2, Odf2, Ogfrl1, Ogn, Orc6, Osbpl3, P2ry1, Paf1, Pamr1, Pappa, Pard6a, Parp14, Parp8, Parp9, Pcdh17, Pcdh18, Pcdha1, Pcdha11, Pcdha2, Pcdha3, Pcdha6,
Pcdha7, Pcdha8, Pcdhb17, Pcsk1, Pcsk2, Pcsk9, Pde1c, Pde3a, Pde8b, Pelp1, Per1, Pes1, Pgf, Pgpep1, Phlda3, Phyhipl, Pi15, Pi16, Piezo2, Pkia, Pla2g3, Plcxd3, Pld5, Plp1, Podn,
Pon2, Postn, Ppan, Ppp1r1c, Prc1, Prdm1, Prkacb, Prokr1, Prpf3, Prr5l, Prrg1, Psca, Psmc3ip, Psmd3, Ptchd4, Pter, Ptger3, Pvt1, Rab27b, Rab31, Rab33a, Rab6a, Racgap1, Ranbp3l, Rbm27,
Rbpms2, Rcn3, Rerg, Retreg1, Rftn2, Rfx4, Rgcc, Rgs4, Rhoq, Ripor3, Rnaseh2a, Rnf32, Rpl8, Rps6ka6, Rragb, Rrm2b, Rsph4a, Rtn4rl2, Ryr3, S100a16, S1pr3, Sack1d, Samd5, Samd9l, Sart1,
Sat1, Scn1a, Scn2a, Scn4b, Scn9a, Scrn3, Sec24c, Sema3c, Sema5a, Sema6d, Sema7a, Sesn1, Sf3a1, Sf3a2, Sf3b2, Sgpp2, Sh3d19, Shh, Sim2, Slc16a6, Slc17a6, Slc17a7, Slc22a15, Slc24a1, Slc25a34,
Slc44a3, Slc5a7, Slc7a11, Slc7a2, Sln, Smim18, Smtn, Sntb1, Snx10, Snx14, Sox14, Sox21, Sparcl1, Spata18, Spata6, Spint1, Spon1, Spsb3, Sptssb, Sqle, St8sia1, Stip1, Stk17b, Stk32a, Susd1,
Suv39h1, Sv2c, Sync, Synpo2, Sytl2, Tacc3, Tacr1, Taf5, Tapt1, Tc2n, Tef, Tenm2, Tex9, Tff3, Tfpi, Thop1, Ticrr, Tigar, Timp4, Tll2, Tlr4, Tmeff2, Tmem150a, Tmem190, Tmem65,
Tmod1, Tnfrsf10b, Tnn, Tomm40, Topbp1, Tpx2, Trim12a, Trim28, Trim6, Trim9, Trmt1, Trpc1, Tspan2, Tspan6, Tstd1, Ttc34, Ttc6, Tti2, Tulp3, Tut1, Ube2c, Ube2s, Ubl3, Ulbp1, Usp32,
Vgll3, Vsx2, Vwc2, Wdr62, Wdr74, Wnt5b, Wwp1, Xkr4, Zbtb7c, Zcchc24, Zic1, Zic3, Zic4, Zmat3, Zpld1
